Organism: Homo sapiens
Source: Harmonizome dataset CMAP Signatures of Differentially Expressed Genes for Small Molecules
Set type: small molecule perturbation
Association: gene-small molecule associations by differential expression of gene following small molecule perturbation
Measurement: gene expression by microarray

Increased expression (99):
POFUT1, MRPL41, FHIT, MBNL3, LINC00115, OR1D2, PCDHB3, CHRNA6, NRL, SLC16A6, CASP2, MTCL2, PAOX, SERHL2, PIK3R1, KLF12, RS1, CD33, DPYS, ITGA2B, AFF1, TRIM2, FGF1, LY6G6C, HEMK1,
MFAP3, ING2, POU6F2, NF1, PVT1, SOX15, NRF1, FLT1, ETV6, PIP5K1A, RBFOX1, LOC100287387, NPC1, ACVR1B, GK3, CTSV, ARTN, RAPGEF5, GNG7, RFPL1S, C1orf116, TSNAXIP1, CNR2, SYDE1, COL7A1,
CREBZF, ARSB, CEBPD, ESRRG, NPFF, RGS4, DYNC1LI2, MEGF6, SLC30A5, ETAA1, GK, RAD23B, CCKBR, TRIM3, N4BP2L2, DNAAF1, REEP2, SLC5A2, CEACAM1, MYO9B, BCL6, ADRA2B, AFF4, FILIP1L, CPLANE1,
FBXO41, ADAM11, PRDX2, HESX1, PTPN12, CSF1, SIRPA, MINDY2, ZSCAN18, SLC44A1, BTRC, NFKBIB, MST1, DMPK, AHNAK, PACSIN3, PPP4R4, HEATR6, FLJ22184, CIZ1, WSB1, LINC03124, HMHB1, MCC

Decreased expression (96):
ABHD17B, ARHGAP10, ASH1L, B3GNT3, BMP15, BTBD8, BTF3P12, C14orf93, C1QTNF1, CES3, CFAP69, CIDEB, CILK1, CLCA1, CLCN5, CORO1A, CPAP, CPEB1, DGCR11, DNAJC13, DNAJC28, DSPP, DTX4, EFNB1, ELOVL4,
EN2, FAM186A, FZD3, GLB1L, GPR3, GPRIN2, GRAMD1C, H2AC17, H2BC14, HECA, HYAL3, IFNA14, IL17RB, ITK, KDM7A, KMT5A, LIME1, LMTK1, LNPEP, LOC202181, LRFN3, LY6D, MAGEF1, MED9, MFSD6,
MITF, MMRN2, MT1M, MYO1F, NALF1, NPIPB3, NXPH4, P2RY6, PALMD, PCBP4, PDK4, PID1, PITPNM1, PLD2, PLEKHB1, PLK2, POLH, POM121, PROX1, PXMP4, RAB36, RAB4B, RPH3AL, SAYSD1, SCD5,
SCGB2A2, SLC12A7, SLC29A3, SNPH, SYNE3, TAOK1, TOR4A, TRAPPC14, TRDMT1, TRPV6, UAP1L1, VN1R1, ZNF10, ZNF137P, ZNF205, ZNF214, ZNF343, ZNF37BP, ZNF415, ZNF747, ZNF862

Set: pentamidine-4573
